Gene set: Doxycycline (monohydrate)_NCI-H1573
Species: Homo sapiens
Database: Harmonizome dataset Tahoe Therapeutics Tahoe 100M Perturbation Atlas
Description: Doxycycline (monohydrate) perturbation in NCI-H1573 cell line (Tahoe Therapeutics)
Set type: drug perturbation
Association: gene-drug perturbation associations by differential expression of gene following drug perturbation
Measurement: gene expression by RNA-seq

Increased expression (100):
NAMPT, TXNRD1, TOP1, ANKRD10, SPAG9, CES1, GLS2, HIVEP2, RUNX1, FHIP1A, ELL2, AGO2, PUM2, HSPA5, KDM6A, MKI67, UVRAG, HOOK2, CAPZA2, CAMTA1, ATP13A3, RBM39, RNF145, ADAM17, KMT2E,
PABPC1, PHLDA1, PGK1, USP34, ARRDC3, HELZ, ARID2, USP9X, SOD2, NPTN, NUP58, TFG, DTNA, OGT, MYH9, PPP6R3, RBPJ, DNAJC3, ZFC3H1, ROBO1, ANKRD11, INTS6, ECT2, GSK3B, FNIP1,
DENND4A, ZC3H11A, NFAT5, UBE2D3, CYLD, GPAT3, STRN3, SMURF1, KANSL1, DSCAM, TRA2A, VOPP1, AP1G1, SMG1, ANXA5, ABTB2, WAC, PAPOLA, MON2, AP1S3, BTAF1, ZNF292, BNIP3L, HMGCS1, DHX15,
UBC, EEF1A1, CNOT1, NBAS, HSP90B1, SCFD1, CDC73, HBP1, KCNMA1, ADAM9, UBA6, ARL8B, PPTC7, PCBP2, HOMER1, NGLY1, NCKAP1, PPP1R15B, RTN4, SMC4, MYO5B, GPATCH2L, CTNNA1, HAPSTR1, TSC22D2

Decreased expression (100):
TMSB10, GPRC5A, MT2A, CAV1, LAMC2, LMO7, THSD4, EGFR, CEACAM6, ZMYND8, CD55, GAPDH, CEACAM5, PTPRM, LAMA4, RPS3, CXCL8, EGR1, AHNAK, OSMR, EFNA5, PHLDB2, IGFBP3, RNF213, KRT18,
LOC112694756, TPT1, SEC61G, DDX17, STC1, RPS12, IGFBP5, PARP14, RPL35A, CCND1, MYL12A, MAML3, LDHA, AKAP12, ITGB1, ANXA2, SHANK2, SCEL, FOXP1, MT1X, ASPH, KRT7, ACSL3, GNPDA1, TRIM56,
AGAP1, ELF3, RPL12, B2M, DSPP, GNAS, CSTB, TPM4, IMMP2L, DOCK5, PKM, GRAMD1B, CAV2, ABCC3, ACTG1, RPL34, LPP, FTL, S100A6, CCSER1, AHNAK2, ANKRD12, CTNND1, SLC25A37, PACS1,
MYOF, EHBP1, CIB1, DSG2, RPLP1, BCAR3, RPL37A, NCOA7, RAB27B, LAMB3, P4HA1, RALGAPA2, BZW1, SMYD3, ID1, RPS8, IFI6, LIMCH1, H1-0, WSB1, MAP3K5, MYO9A, LOC102724023, ANXA1, TBC1D5
